Organism: Homo sapiens
Source: Harmonizome dataset CMAP Signatures of Differentially Expressed Genes for Small Molecules
Set type: small molecule perturbation
Association: gene-small molecule associations by differential expression of gene following small molecule perturbation
Measurement: gene expression by microarray

Increased expression (96):
- ADAM12 (ADAM metallopeptidase domain 12)
- AHI1 (Abelson helper integration site 1)
- AKAP7 (A-kinase anchoring protein 7)
- ALMS1 (ALMS1 centrosome and basal body associated protein)
- AMBRA1 (autophagy and beclin 1 regulator 1)
- ARHGAP44 (Rho GTPase activating protein 44)
- ATXN2L (ataxin 2 like)
- BAHD1 (bromo adjacent homology domain containing 1)
- BCAM (basal cell adhesion molecule (Lutheran blood group))
- CACNB1 (calcium voltage-gated channel auxiliary subunit beta 1)
- CAPN15 (calpain 15)
- CCL19 (C-C motif chemokine ligand 19)
- CD8A (CD8 subunit alpha)
- CDC42EP3 (CDC42 effector protein 3)
- CELSR3 (cadherin EGF LAG seven-pass G-type receptor 3)
- CNPPD1 (cyclin Pas1/PHO80 domain containing 1)
- CORO7 (coronin 7)
- CSF1 (colony stimulating factor 1)
- CTIF (cap binding complex dependent translation initiation factor)
- CXADR (CXADR cell adhesion molecule)
- DNAJA4 (DnaJ heat shock protein family (Hsp40) member A4)
- DNMT3A (DNA methyltransferase 3 alpha)
- DRD2 (dopamine receptor D2)
- DSCAM (DS cell adhesion molecule)
- EEIG1 (estrogen-induced osteoclastogenesis regulator 1)
- EIF1AY (eukaryotic translation initiation factor 1A Y-linked)
- ELOVL5 (ELOVL fatty acid elongase 5)
- EVPL (envoplakin)
- F3 (coagulation factor III, tissue factor)
- FHOD1 (formin homology 2 domain containing 1)
- FLJ22184
- FOSL2 (FOS like 2, AP-1 transcription factor subunit)
- FOXN3 (forkhead box N3)
- GABRB2 (gamma-aminobutyric acid type A receptor subunit beta2)
- GLB1L (galactosidase beta 1 like)
- GNG4 (G protein subunit gamma 4)
- GPR137 (G protein-coupled receptor 137)
- GRIK5 (glutamate ionotropic receptor kainate type subunit 5)
- GUSBP3 (GUSB pseudogene 3)
- H1-3 (H1.3 linker histone, cluster member)
- H4C6 (H4 clustered histone 6)
- HDAC5 (histone deacetylase 5)
- HDAC7 (histone deacetylase 7)
- HOXC4 (homeobox C4)
- HROB (homologous recombination factor with OB-fold)
- ID4 (inhibitor of DNA binding 4)
- IGHG1 (immunoglobulin heavy constant gamma 1 (G1m marker))
- IQSEC1 (IQ motif and Sec7 domain ArfGEF 1)
- KIF1C (kinesin family member 1C)
- KLHL22 (kelch like family member 22)
- KRT24 (keratin 24)
- LGALS9 (galectin 9)
- LIMK1 (LIM domain kinase 1)
- LRCH4 (leucine rich repeats and calponin homology domain containing 4)
- MAN1A2 (mannosidase alpha class 1A member 2)
- MED16 (mediator complex subunit 16)
- MMP15 (matrix metallopeptidase 15)
- MNMIP1 (manchette microtubule inner protein 1)
- MORN1 (MORN repeat containing 1)
- MRPS12 (mitochondrial ribosomal protein S12)
- MZF1 (myeloid zinc finger 1)
- NOVA2 (NOVA alternative splicing regulator 2)
- NR2F1 (nuclear receptor subfamily 2 group F member 1)
- NR4A1 (nuclear receptor subfamily 4 group A member 1)
- PDLIM5 (PDZ and LIM domain 5)
- PDLIM7 (PDZ and LIM domain 7)
- PER3 (period circadian regulator 3)
- PGLYRP4 (peptidoglycan recognition protein 4)
- PHACTR4 (phosphatase and actin regulator 4)
- PLTP (phospholipid transfer protein)
- POU2F2 (POU class 2 homeobox 2)
- PPP2R5B (protein phosphatase 2 regulatory subunit B'beta)
- PRB1 (proline rich protein BstNI subfamily 1)
- PTGDS (prostaglandin D2 synthase)
- PTK6 (protein tyrosine kinase 6)
- PTN (pleiotrophin)
- RAD54L2 (RAD54 like 2)
- RANBP10 (RAN binding protein 10)
- RPL13P5 (ribosomal protein L13 pseudogene 5)
- RPS4Y1 (ribosomal protein S4 Y-linked 1)
- S100A8 (S100 calcium binding protein A8)
- SLC6A20 (solute carrier family 6 member 20)
- SLC9A5 (solute carrier family 9 member A5)
- SUPT6H (SPT6 homolog, histone chaperone and transcription elongation factor)
- TAOK1 (TAO kinase 1)
- TNPO2 (transportin 2)
- TSC22D4 (TSC22 domain family member 4)
- TSPAN2 (tetraspanin 2)
- UBXN1 (UBX domain protein 1)
- VASH1 (vasohibin 1)
- VPS13D (vacuolar protein sorting 13 homolog D)
- ZCCHC14 (zinc finger CCHC-type containing 14)
- ZFP36L2 (ZFP36 like 2 zinc finger CCCH-type)
- ZMIZ2 (zinc finger MIZ-type containing 2)
- ZNF235 (zinc finger protein 235)
- ZNF592 (zinc finger protein 592)

Decreased expression (97):
- ABHD17B (abhydrolase domain containing 17B, depalmitoylase)
- AHSP (alpha hemoglobin stabilizing protein)
- ALPK1 (alpha kinase 1)
- ARHGAP4 (Rho GTPase activating protein 4)
- ARHGEF16 (Rho guanine nucleotide exchange factor 16)
- ATAT1 (alpha tubulin acetyltransferase 1)
- ATG16L1 (autophagy related 16 like 1)
- B3GNT4 (UDP-GlcNAc:betaGal beta-1,3-N-acetylglucosaminyltransferase 4)
- BICDL1 (BICD family like cargo adaptor 1)
- BMP10 (bone morphogenetic protein 10)
- C11orf21 (chromosome 11 open reading frame 21)
- C19orf73 (chromosome 19 open reading frame 73)
- C8orf44 (chromosome 8 putative open reading frame 44)
- CA11 (carbonic anhydrase 11 (inactive))
- CA5BP1 (carbonic anhydrase 5B pseudogene 1)
- CBL (Cbl proto-oncogene)
- CDK3 (cyclin dependent kinase 3)
- CEP72 (centrosomal protein 72)
- CHML (CHM like Rab escort protein)
- CHRNA6 (cholinergic receptor nicotinic alpha 6 subunit)
- CLEC4E (C-type lectin domain family 4 member E)
- COPZ2 (coat protein complex I subunit zeta 2)
- CWF19L1 (CWF19 like cell cycle control factor 1)
- CYP4F11 (cytochrome P450 family 4 subfamily F member 11)
- DNAJC7 (DnaJ heat shock protein family (Hsp40) member C7)
- EFNA3 (ephrin A3)
- EGLN3 (egl-9 family hypoxia inducible factor 3)
- EHMT1 (euchromatic histone lysine methyltransferase 1)
- EMCN (endomucin)
- EPB41L5 (erythrocyte membrane protein band 4.1 like 5)
- ERCC4 (ERCC excision repair 4, endonuclease catalytic subunit)
- FBXL7 (F-box and leucine rich repeat protein 7)
- FBXL8 (F-box and leucine rich repeat protein 8)
- FBXO22 (F-box protein 22)
- FER (FER tyrosine kinase)
- FKBP5 (FKBP prolyl isomerase 5)
- GADD45G (growth arrest and DNA damage inducible gamma)
- GDAP1 (ganglioside induced differentiation associated protein 1)
- GIT1 (GIT ArfGAP 1)
- GPATCH2L (G-patch domain containing 2 like)
- GPR176 (G protein-coupled receptor 176)
- HCN4 (hyperpolarization activated cyclic nucleotide gated potassium channel 4)
- HIVEP3 (HIVEP zinc finger 3)
- HPN (hepsin)
- HSD17B14 (hydroxysteroid 17-beta dehydrogenase 14)
- IKZF5 (IKAROS family zinc finger 5)
- KCTD20 (potassium channel tetramerization domain containing 20)
- KIAA0319L (KIAA0319 like)
- KIFAP3 (kinesin associated protein 3)
- KITLG (KIT ligand)
- KLHL28 (kelch like family member 28)
- KLK8 (kallikrein related peptidase 8)
- KLRG1 (killer cell lectin like receptor G1)
- LAS1L (LAS1 like ribosome biogenesis factor)
- METTL16 (methyltransferase 16, RNA N6-adenosine)
- MGC12488
- MINDY3 (MINDY lysine 48 deubiquitinase 3)
- MMP3 (matrix metallopeptidase 3)
- MSI1 (musashi RNA binding protein 1)
- MTNAP1 (mitochondrial nucleoid associated protein 1)
- NFKBIB (NFKB inhibitor beta)
- NMD3 (NMD3 ribosome export adaptor)
- NPTX1 (neuronal pentraxin 1)
- NSUN6 (NOP2/Sun RNA methyltransferase 6)
- PDIA3 (protein disulfide isomerase family A member 3)
- PDK4 (pyruvate dehydrogenase kinase 4)
- PGBD5 (piggyBac transposable element derived 5)
- PIGH (phosphatidylinositol glycan anchor biosynthesis class H)
- PLEKHA2 (pleckstrin homology domain containing A2)
- PTPRS (protein tyrosine phosphatase receptor type S)
- RAB30 (RAB30, member RAS oncogene family)
- RAB3IL1 (RAB3A interacting protein like 1)
- RBFOX1 (RNA binding fox-1 homolog 1)
- RELN (reelin)
- RNF141 (ring finger protein 141)
- SAYSD1 (SAYSVFN motif domain containing 1)
- SCN1B (sodium voltage-gated channel beta subunit 1)
- SCRN3 (secernin 3)
- SH2D4A (SH2 domain containing 4A)
- SLC12A6 (solute carrier family 12 member 6)
- SLC7A2 (solute carrier family 7 member 2)
- STX1A (syntaxin 1A)
- TLR2 (toll like receptor 2)
- TLR5 (toll like receptor 5)
- TPSG1 (tryptase gamma 1)
- TRNAU1AP (tRNA selenocysteine 1 associated protein 1)
- UCN (urocortin)
- VGF (VGF nerve growth factor inducible)
- WARS2 (tryptophanyl tRNA synthetase 2, mitochondrial)
- WDR91 (WD repeat domain 91)
- YY2 (YY2 transcription factor)
- ZIC3 (Zic family zinc finger 3)
- ZNF205 (zinc finger protein 205)
- ZNF493 (zinc finger protein 493)
- ZNF639 (zinc finger protein 639)
- ZNF665 (zinc finger protein 665)
- ZNF747 (zinc finger protein 747)

Set: iohexol-3322
